Gene set: BRD-K01834163_-666_A375_6.0_h_10.0_um
Species: Homo sapiens
Database: Harmonizome dataset LINCS L1000 CMAP Signatures of Differentially Expressed Genes for Small Molecules
Set type: small molecule perturbation
Association: gene-small molecule associations by differential expression of gene following small molecule perturbation
Measurement: gene expression by L1000 assay

Increased expression (24):
SOD2 AKR1C1 CLU 1060P11.3 NTRK2 SQSTM1 GCLM FTH1 KYNU PCSK6 SLC39A8 HSPH1 HSPA6 DNAJB1 CHI3L1 SST TXNRD1 MMP7 HMOX1 HERPUD1 DNAJB4 GLUL AKR1C2 HSPA1A

Decreased expression (13):
- ANXA3 (annexin A3)
- CCND1 (cyclin D1)
- CELF2 (CUGBP Elav-like family member 2)
- DAPK1 (death associated protein kinase 1)
- FLNB (filamin B)
- GPRC5A (G protein-coupled receptor class C group 5 member A)
- LGALS3BP (galectin 3 binding protein)
- MX2 (MX dynamin like GTPase 2)
- SFRP1 (secreted frizzled related protein 1)
- SPARC (secreted protein acidic and cysteine rich)
- SRPX (sushi repeat containing protein X-linked)
- TGFBR2 (transforming growth factor beta receptor 2)
- TSPAN13 (tetraspanin 13)
